Gene list: IMP3
Species: Homo sapiens
Database: Harmonizome dataset CM4AI KOLF21J CRISPRi Gene Perturbation Atlas
Description: IMP3, U3 small nucleolar ribonucleoprotein. This gene encodes the human homolog of the yeast Imp3 protein. The protein localizes to the nucleoli and interacts with the U3 snoRNP complex. The protein contains an S4 domain. [provided by RefSeq, Jul 2008] (NCBI Entrez Gene Database, 55272)
Set type: gene perturbation
Association: gene-gene perturbation associations by differential expression of gene A following perturbation of gene B
Measurement: gene expression by RNA-seq

Increased expression (47):
ODAD4 BTN3A3 ZNF800 SLC15A1 TNFSF11 KDM6B ZNF182 REL ZNF692 SOX3 CUL9 CGAS FAM241A TBC1D24 H2BC11 UNC5CL SLC1A4 RDH5 C1QL1 ZNF763 CTIF UBALD1 ARHGAP27 NFKBID LPAR6
ZC3H3 ZBED3 PDP1 PRIMA1 ZNF311 GIT1 U2AF1L4 MBP MUL1 ANKRD54 CNBD2 GADD45G ADGRG6 NEDD4 PIP5K1B NUP133 NRM THAP2 TERF1 DDX60 IFIT3 AQP11

Decreased expression (108):
STAP2, ARHGAP11B, ASPN, MED16, PEX10, PTGES3L, SBNO2, ZBTB40, DMGDH, MOCS1, FBXO7, SLC39A3, MYO1H, MPI, BFSP1, NT5M, NUDT19, RAB20, COX15, ZNF550, INA, SYCP2L, SLFN13, IFT140, GM2A,
AK5, CRPPA, MTSS2, TEDC2, PRELID3A, ZNG1A, TLNRD1, CCDC194, TSTD2, HEY2, PIGS, ZNF432, CCDC97, SLC35A4, METTL6, LAMA3, ANO2, GTF2B, FMO4, CFAP96, ANK1, LIG4, RUSC2, COL5A1, RHBDF2,
MT1X, RINL, ANKRD35, MEMO1, TWF2, TCAP, ZHX3, PLCG2, MUC12, ERCC5, JAK3, CD109, NPW, NRL, SPATA18, MTRR, DGAT1, NPC1, RPS29, CALML4, MTERF4, RCC2, NNT, RAB22A, LRFN5,
SUDS3, CDKN1C, FBXO46, POLR2L, CDK11A, NFKBIB, CCDC107, NADSYN1, ACACB, PEX39, CLSTN3, SLC25A40, ZNF564, AXIN1, GDAP1L1, SGIP1, IFT38, MNS1, PORCN, EZH1, SNX7, REPS2, SRSF2, CCDC3, PLEKHG6,
SORBS1, ANGPT2, SKA1, ALKBH8, PHF23, SNCG, ZNF513, SLC71A1
